Organism: Mus musculus
Source: Enrichr library HDSigDB Mouse 2021
Set type: gene signatures collected for Huntington's disease research
Resource: https://www.hdinhd.org/

Genes (11):
- Crym (crystallin, mu)
- Daglb (diacylglycerol lipase, beta)
- Dapk2 (death-associated protein kinase 2)
- Fgl2 (fibrinogen-like protein 2)
- Hmgcs2 (3-hydroxy-3-methylglutaryl-Coenzyme A synthase 2)
- Mcub (mitochondrial calcium uniporter dominant negative beta subunit)
- Pex5l (peroxisomal biogenesis factor 5-like)
- Spag1 (sperm associated antigen 1)
- Sparc (secreted acidic cysteine rich glycoprotein)
- Ston2 (stonin 2)
- Tnfaip8l2 (tumor necrosis factor, alpha-induced protein 8-like 2)

Set: Genes Up-Regulated In PC12 Htt-Q74 Vs PC12 Htt-Q23 Upon 36 H Of Induction PMID28499347
Study: PMID:28499347
